# NN-Dimethylformamide-140 mg/kg in Saline-Rat-Liver-1d

Organism: Rattus norvegicus
Source: Enrichr library DrugMatrix
Set type: genes differentially expressed in rat or human cells and tissues after a compound
Resource: https://ntp.niehs.nih.gov/drugmatrix/

Up-regulated or higher (308):
Abcc2 Acaa1b Acta2 Actl6a Acy1 Acyp1 Adh4 Adhfe1 Adi1 Adss2 Ak3 Akr1a1 Akr1c14 Akr1d1 Akr7a3 Alas1 Aldh3a2 Amigo3 Apoc1 Arg1 Asic3 Atp5f1d Atp5mc1 Atp5mc2 Atp5pb
Atp6v0b Babam2 Banf1 Bet1 Bkgd Bri3 C18h18orf32 C1qbp C4bpa Ca3 Cacybp Canx Cavin3 Cd302 Cd63 Cd74 Ces1c Ces1e Cisd3 Cks1b Cldn3 Clec4f Cnn3 Cnpy3 Comt
Copa Copb2 Cope Cops9 Creg1 Creld2 Csrp1 Cstb Cxcl9 Cycs Cyp1a1 Cyp1a2 Cyp2c11 Cyp2c22 Cyp2c6 Cyp2e1 Cyp7a1 Dctpp1 Ddx1 Dnaja2 Dnajc3 Dnajc9 Dohh Dstn Dusp3
Dynll2 Echs1 Eif2s1 Eif4a1 Enpp2 Ephx1 Erlin1 Exosc4 Fasn Fbxw5 Fen1 Fkbp11 Fkbp1a Fmo5 Gamt Gc Gck Gclm Gda Gdi2 Gins1 Glyatl2 Gmppa Gnpnat1 Gpnmb
Gsr Gsta2 Gstm1 Gstp1 Gstt3 Gucy1b2 Gys2 Herpud1 Hikeshi Hltf Hmgcr Hmgn1 Hprt1 Hsd17b2 Hsd17b6 Hspa5 Hspa8 Hspb8 Hspe1 Idi1 Ifrd2 Ivd Ivns1abp Jpt2 Kansl1l
Kcna2 Khk Pnp Lgals3 Lig1 LOC100910973 LOC690768 Lsm5 Lyz2 Mag Manf Mbd3 Mcm4 Mcrip2 Mgmt Mgst1 Mif Mpnd Mrpl17 Mrpl32 Mrpl50 Msmo1 Mst1 Mtarc1 Mtor
Myd88 Myh9 Ndufa5 Nedd8 Nfib Nherf1 Ninj1 Nipsnap3a Npm1 Nqo1 Nr1i2 Nudcd1 Nxt1 Orm1 Ostf1 P4hb Pabir1 Pcna Pdcd6ip Pdia4 Pfdn1 Pgam1 Pgap6 Pgk1 Pgrmc1
Phb2 Plac8 Plau Plin3 Plrg1 Pole4 Ppa1 Ppif Ppp1ca Ppp2r1b Prdx1 Prim1 Proc Prps1 Psma1 Psma4 Psma6 Psmb10 Psmb3 Psmb7 Psmb9 Psmd2 Psme1 Psme2 Psme4
Ptgr1 Rab5if Rack1 Ran Rbis Rbm25l1 Rbm8a Rdh16 Retsat Rexo2 Rfc3 RGD1309362 RGD1561181 RGD1563521 RGD1564906 RGD1565157 Rita1 Rnf5 Rnh1 Rpl10a Rpl29 Rpl39 Rpl6 Rps11 Rps17
Rps19 Rps3a Rpsa Rrm1 Rrp15 RT1-Da RT1-DMb S100a16 S100a4 Samm50 Sccpdh Sdf2l1 Sec11a Sec22b Sec23b Selenbp1 Selenof Selenow Sephs2 Serp1 Shmt2 Slc22a1 Slc25a10 Slc27a2 Slc2a2
Slc38a3 Slc40a1 Snrnp25 Snrpel1 Snw1 Snx3 Sod2 Spcs3 Srm Ssr2 Ssx2ip Stap2 Stat1 Stat2 Stip1 Suclg1 Sult1e1 Tceal9 Tcp1 Tfrc Timm13 Timm23 Timm8a1 Tln2 Tmed2
Tmed9 Tmem205 Tmem223 Tmem248 Tmlhe Tmpo Tmt1a Tor1b Trappc2 Trim11 Trir Tsku Tstd3 Tuba1b Tubb4b Tubb5 Txn1 Tyrobp Ubqln1 Ubr7 Ugdh Ugp2 UGT1A6 Ugt2b15 Ung
Urah Uso1 Usp18 Usp2 Usp5 Xirp1 Yipf5 Zfp354a

Down-regulated or lower (292):
Chpt1, Depp1, Nrbp2, Nt5e, Kmo, Znrf1, Itih3, Fgb, Tmem150a, Smad5, Wfdc2, Rbp1, Aif1, LOC120101643, C4bpb, Wbp1l, Stt3b, Esd, Nptxr, Serpind1, Mrps23, Aqp5, Cideb, Cth, Ethe1,
Ppp1r3c, Sdf4, Park7, Rab38, Gjb1, Avpr1a, Slc22a7, Pck1, Xylb, Zfhx4, Son, Slc10a1, Ccl6, HSD3B, Abca8a, Dhtkd1, Aldh6a1, Ppdpf, Tbca, Serpina3m, Slc26a8, Churc1, Upb1, Slc25a25, Btf3,
Amfr, Ldhal1, Uox, Rarres2, Serping1, St3gal6, Dio1, Adora3, Rida, Pigr, Ndufa3, Mal2, Serpina3c, Col18a1, Clcn1, Chst10, Ndufb5, Alb, Furin, Asgr2, Mrps18b, Stac3, Vkorc1, Fetub, Rpl12,
Litaf, Sult2a1, Slc16a1, Diaph1, Mcee, Pah, Dpys, Pxmp4, Txnip, Scp2, Gk, Nlgn2, Cnppd1, Peli1, Cp, Smpd1, Prph, Tnfaip1, Reln, Lamp2, Ndufv2, Cdh1, Marchf6, Rpl10, Pecr,
Rpl23, Popdc2, Pnrc1, Acadvl, Gnmt, Isca2, C2, Dcxr, Ndufb10, Adh1c, Glod5, Vtn, Pemt, Glul, Egln1, Gapvd1, Vdac3, Atp5f1a, Pxmp2, Tmem176a, Tgoln2, Fahd2a, Fth1, Abcb11, Etfb,
F10, H1f0, Map2k5, Clpx, Srd5a1, Slc39a8, Zfp36l1, Grhpr, Otc, Secisbp2l, Rnls, Id2, Rnf130, Hmga2, Gckr, Slc22a18, Kctd6, Rpl32, Cd14, Echdc2, Plpp3, Nedd4, Fbp1, Nipsnap1, Spp2,
Dgat2, Cxcl12, Acox1, Tsc22d1, Enpp3, Abcc6, Hnrnpk, Pcbp1, Psma2, Icam1, Capn15, Pmvk, Rbm39, Tmem14c, Hao2, Apoa5, Dapk1, Sert1, Tars1, Ndufb7, Cxxc5, Nr1h4, Dnase1l3, Swi5, Pitrm1,
Uqcrc2, Mat1a, Perp, Slc19a2, Ldha, Hadh, Agt, Bckdhb, Grpel1, G6pc1, Fbxo9, Itih4, Nrep, Apoa2, Prodh2, Atp5f1c, Adtrp, Dab2ip, Yipf1, Lipc, Cyb5a, Nfe2l2, Cox7b, Prdx4, Cfi,
Nme3, Hsbp1, Ibsp, Dlc1, Acadm, Cdo1, Ang, Uqcrh, Tacr1, Ccl22, Acat1, Rps20, Srsf5, Lrp1, Ddc, Hrg, Osgin1, Ndufb8, Ttc13, Carhsp1, Fabp7, Apoe, Scn4a, Slco2b1, Fst,
RGD1565889, Lhpp, Oaf, Tpt1, Atp5mf, Ndufs2, Nudt7, C3, Alad, Ei24, Gldc, Nit1, Calm2, As3mt, Plg, Pttg1ip, Hspb3, Cyp2a2, Pon1, Apcs, Pccb, Sdhd, Sigmar1, Pgrmc2, Pc,
Marveld1, Acadl, Pacc1, Rnase4, Atp5mc3, Atp13a1, Rdh7, Fmo1, Cpb2, Dram2, Plbd1, Vegfa, Insig2, C13h1orf115, Luc7l2, Kank1, Ctsl, Crot, Sult1a1, Trap1, Slc25a3, Fads2, Fabp1, Cdc50a, Sdc2,
Stat3, Zfand6, Sparc, Dst, Serpina3n, Inhbe, Ndufb11, Aadat, Sod1, Notch2, Kynu, Gchfr, Acox2, Tollip, Rps8, Nit2, Egfr
